Organism: Homo sapiens
Source: Harmonizome dataset Tahoe Therapeutics Tahoe 100M Perturbation Atlas
Set type: drug perturbation
Association: gene-drug perturbation associations by differential expression of gene following drug perturbation
Measurement: gene expression by RNA-seq

Increased expression (100):
PDE4D, YAP1, HNRNPH1, HMGA2, HNRNPA2B1, HSP90AB1, DCBLD2, INTS6, HIVEP2, PDGFC, MYH9, ZSWIM6, PPP6R3, ERC1, YBX3, DENND5A, SFPQ, NAP1L1, ANKS1B, TPI1, DST, JMJD1C, ANKRD11, ZFAND3, HSPA8,
DDX5, SPTBN1, ITGB1, MARCHF4, ADIPOR2, RTN4, IGF2BP3, FNDC3B, CTNNA1, RPL3, CRIM1, KDM5A, RPL23, RRM2, DDX39B, HUWE1, GSK3B, UBR4, MYL6, CELF2, RCOR1, SLC38A2, CMIP, SPTAN1, SAMD4A,
TPM3, ZNF638, MPG, SRSF5, MACF1, CTBP2, EZR, HDAC4, RPS2, WWOX, EGLN3, RIMKLB, ARHGEF11, BRD2, PRKCE, IGF2BP2, SMC1A, RIMS2, PLEC, NUMA1, ZNF217, LPP, DYRK1A, CEP192, SKI,
LGALS12, SRSF1, PCDH7, SPATS2, RPS12, NEBL, SRRM2, PCM1, PPP1R15A, DSCAM, CEP250, MCL1, POLA1, CTNND1, DIAPH1, NFIB, CLPTM1L, EZH2, SYNE2, ATP11A, ALMS1, ERBIN, ETV6, TSPAN9, PDCD6

Decreased expression (100):
GAPDH, VIM, SLC2A3, NLGN1, ATP5F1B, HMGA1, BCHE, ALDH1A1, SERPINB2, HSP90AA1, MMP12, TMEM123, SYT1, ROBO2, EHBP1, IFIH1, DKK1, ERO1A, KPNB1, MGAT4C, POTEF, PHLDA1, CLDN1, RAB7A, DPYD,
EGR1, RASAL2, KIF5B, CUBN, LRRTM4, NDUFV2, ZBTB20, STARD4, HSPB1, HSP90B1, LDHA, ANKRD12, TUBA1B, USP34, ACTG1, MKI67, NAV3, SRGAP1, TOP2A, SEMA3A, ACTR2, BIRC6, LDHB, SEMA3C, CCSER1,
TUBB, RHOA, KCNQ5, VDAC1, RAB1A, TM4SF1, TPM4, GJA1, ANKRD28, DLC1, TMEM41B, CCN2, ERRFI1, ENO1, SLC38A1, ZNF804A, NR5A2, KHDRBS1, WDR45B, HSPA9, PRR11, TFPI, WDPCP, TENM3, HLA-A,
P4HA1, ANXA2, AREG, EEF2, MAP1LC3B, IMMP2L, CCT4, KIF18B, AP3B1, MAP4, VMP1, FSTL5, PTPRZ1, KRR1, SCD, EGLN1, LMO7, RSL1D1, ZNF292, EIF2AK1, PATJ, RPS6, TXNRD1, S100A6, CXADR

Gene set: Clonidine (hydrochloride)_A-427
Clonidine (hydrochloride) perturbation in A-427 cell line (Tahoe Therapeutics)
